Organism: Homo sapiens
Source: Enrichr library LINCS L1000 Chem Pert
Set type: genes differentially expressed after treatment with a drug or compound
Resource: https://clue.io/

Up-regulated or higher (18):
ABHD5 ADH5 AP3S2 ARHGEF6 ARMCX6 CA4 CASP1 COMMD4 DEFB1 DGCR6L EI24 POLR1HASP XK ZNF821 ZNF83 ZNF839 ZNRF4 ZZEF1

Down-regulated or lower (14):
ATP6V1D, B4GALT7, CDH4, CENPS, GPR135, MLLT11, PSME2, ZSCAN18, ZSCAN2, ZSCAN5A, ZSWIM1, ZWILCH, ZWINT, ZXDC

Gene list: CPC005 MCF7 24H-ki 8751-10.0
